Gene list: BRD-K73768826
Species: Homo sapiens
Database: Harmonizome dataset LINCS L1000 CMAP Chemical Perturbation Consensus Signatures
Set type: small molecule perturbation
Association: gene-small molecule associations by differential expression of gene following small molecule perturbation
Measurement: gene expression by L1000 assay

Increased expression (230):
CRLF1 DDR1 SEM1 SLC9D1 GALNT2 OSBPL9 TMBIM1 IL4R POLDIP2 IDH2 ZBTB7B DAPK1 CAPN3 VAMP7 ZC3H13 HEBP2 TUBA4B CSTB SRCAP GLO1 PITPNM1 TEKT2 UCP3 FBN1 SLC37A1
MORN1 DUSP22 TCF3 FOXJ1 PIGP PTCRA ALDH18A1 PER1 PRSS22 THEMIS2 E2F5 RPL9 CERS2 TSNAXIP1 ARID3A SAA4 CCL18 CCNG1 KHSRP PLEKHJ1 GCNT1 PAQR6 COPS2 DRC11 ADRB3
PCDHB12 KCNH4 B3GNT3 ZNF106 CRYL1 PSKH1 DOCK2 EPN1 PBX2P1 CYTH3 RGS10 LTA4H UBL3 CFAP298 AP3B1 PLTP TULP4 STK24 RPLP0 PLAU PCDHB3 MYCNOS IPO5 UCHL1 RPL30
RSU1 PNLIPRP1 LILRB3 ITGB3 HOXB3 AGPAT3 SEPTIN8 KPNA3 PRMT2 PALLD SERPINE1 DNAAF11 PTGES2 PIAS3 GJC2 RPS13 TRIM25 ATF7IP2 NFYA KIT TJP1 NDUFA7 RDX MYOZ1 VPS13D
AGPAT2 HTR2B CNPY2 LRRC42 MFNG APH1A LOXL1 N4BP3 MYO1E ATP8B2 PRDX6 LIPE SPARC ADCY8 ABR MAG HSPB1 NFKBIL1 PTTG1IP PPIB MEX3D COL11A2 SAMD9 RRAGA EPHA4
TUBA8 AGPAT4 RHAG MMP14 MYO10 B3GNT2 MFAP2 DBNDD1 RBMS1 TFDP1 NFX1 RCL1 AMBRA1 ELAVL1 RPL14 IRS2 VCP KCNAB3 GLI1 RPS3 PDE9A GPX3 SLC2A10 DNAH3 CEP55
RPL4 ZFTRAF1 CASR PLPPR3 IDE BICD2 PDIA5 DEPP1 EIF2S2 RFX2 MYL7 SF3B4 CHRNB2 ST14 GFPT1 TOP6BL UBTD1 PHF11 RPLP2 OBSCN CDK18 CAMK2A MALT1 TGIF2 COMP
DENND6B HNF1A MVD LRBA TRPM4 PML DNAH6 TJP2 C1orf35 PNMA3 ALDH3B1 PLXNB1 TET3 AQP7 CDK2AP2 RASA3 KCNN3 EVX1 MAN2A1 SCAND2P CAB39 SAMD4B ASPN PGM1 CALR
CEBPE PCDHA5 TPPP RPL13 COX6A2 DCTN2 BORA EFEMP2 PRUNE1 KCNQ3 SIK2 LGR5 NMD3 ACVR1B RBM17 GSTP1 LMX1B TMED9 ZNRD2 SIT1 RPS19 IL3RA CDC37L1 SLC18A3 PWP2
KCNG2 CPD FEV DNASE1L1 CHRNA3

Decreased expression (374):
FGF4, EXT1, NME1, NOVA1, TSN, LINC00588, KCNJ3, FGF12, C10orf88, GLOD4, EPPIN, MMP27, ZNF223, CNTN1, GRM7, PLSCR2, AIRIM, PPEF1, RIMS2, INSL3, OR2B2, CA10, ZMYM1, BDNF, NOL10,
ZBTB24, FSCN3, PRPS1L1, CYLC2, CILK1, ZNF23, KRTAP4-7, SGCG, HNRNPH1, HPS4, HS3ST3B1, GRM5, ZNF268, ZP2, SLITRK3, PRR15L, ASB8, BUB3, AKAP10, SF3A3, NLGN1, FBXO4, LAMC3, RAB8A, CYP4A11,
NEK1, OPRPN, NGFR, ANKRD7, CDADC1, TRAPPC13, SNRPN, C2orf42, LRRTM4, BLZF1, ZNF45, SEMA3E, SEC14L1P1, DNAJC28, TFAP2C, MKKS, DNMT3L, BBS10, RBL1, EMID1, NFYC, PSG9, FGF20, SEMG1, BTG4,
LAPTM4A, GRIA4, GPR19, HRH4, TRAPPC2, CYP2U1, CFAP68, ZNF112, MRM3, FAM204A, TAF13, CYP17A1, RIC3, KRABD4, NRIP3, CDC7, ZNF180, CERS6, PGK2, NGLY1, SLC8A1, NPC1L1, PDZRN4, COX16, CLCN5,
KLHL29, IFNA5, DENR, MID1, HESX1, CEP112, DCC, MAGOHB, ZBTB6, ZNF484, THAP10, CCDC121, ARL15, TRPC3, TRPS1, RNF187, CAMSAP2, SCRN3, AMELX, GRIA3, U2AF2, FPGT, SYNJ2BP, NANOG, RRP15,
GHR, VSIG10, TRIM9, FAM169A, FKBP1A, GRM6, TAF1A, EMC1, SBSPON, H2BC5, PMCHL1, CTAGE1, MT1H, NPTX2, EN2, CRISP2, DDAH1, APEX2, H2AZ1, ADGRV1, ADAM22, B3GALT2, SEZ6L, NETO2, ZNF480,
SLC25A31, RPGRIP1, C1orf21, CSRP2, SUPV3L1, SORCS3, DDX4, KAT2B, TCEAL1, GDAP2, KRTAP2-4, SFI1, HECW1, LIN7C, PCDH11X, WNT16, TRA2B, KRTAP1-3, TTI1, TMA16, ZBTB20, SOS2, BRDT, KCNJ10, PCLO,
METTL4, ZNF440, ECT2, DENND2A, PTPRG, MMP20, OR2J3, ZNF329, ADAP2, RAE1, ZNF544, TEAD1, BAG5, UBQLN3, ZNF410, PWAR5, BTBD18, GAD1, KDM4D, FCN2, TAF1B, YIPF4, TERF1, CEP97, WRNIP1,
DNAJB14, BTBD8, IL13RA2, RAD17, BCAN, GLRB, TRAPPC8, HBB, ZSCAN9, KLF11, UNG, MT1F, HNRNPA2B1, PPFIBP1, ORC6, CCL7, ZNF674, QSOX1, GNPTAB, PTBP2, APPL1, HSPA12A, MINAR1, NXT2, PDHA2,
MPPED2, KNL1, PCNX4, PAX4, ZNF287, IFNA1, ATXN3L, PBLD, TUBA1B, RBM28, NHLRC2, SPECC1L, KARS1, LHCGR, BCOR, SAR1A, RBM22, THAP9, NEFH, SPO11, NCKAP1, KIRREL1, STXBP5L, MYT1, ZNF248,
DIAPH3, PAK1IP1, SLC5A1, TLL1, TAS2R8, NBEA, SLC35A5, AVPR2, ADAM3A, RGS7, LACTB2, RNPS1, CNKSR2, PTH2R, EXO5, POU2F3, STK32B, STK10, KLHDC8A, GPRASP3, HIF1AN, ARSJ, ZNF623, SSPN, ANKEF1,
PLAAT1, POLR3G, OPN1SW, VENTXP1, GSTT1, ZGPAT, ASB1, MTMR8, TULP2, EIF5A2, SLC4A8, ZNF419, TES, MTHFD2L, WWP1, ODF1, TEAD4, SCN11A, ZBTB3, CPB1, ATP8A2, POLR1B, PTPN18, LAMB4, KRT12,
ZNF675, LRP1B, UFM1, KCNK3, TNNI3K, RPL23AP7, INSL6, ALDH3B2, SCGB2A2, MRPL20, TNIP3, POU1F1, REPS2, GCM2, ARHGEF3, KRIT1, GABRG2, RND3, TRMT5, SCN7A, TSSK2, AADAC, CROCCP3, SMC5, GEMIN4,
ZSCAN12, EIF4E, GEMIN8, RAP1GAP2, SEC22A, WDCP, SNX16, CTSW, XYLT1, MAP3K20, PCSK1, RAB3GAP1, MAGEA1, FAM13B, PPM1E, FGF3, RIT2, KCTD3, ATG3, LDHAL6B, RALYL, GABRA3, SRRD, PIP, RFPL1,
NEUROD1, CLGN, ACADSB, CDH18, FAM186A, PRPS2, HLA-DRB6, SLC25A16, MT1HL1, KRT84, PTPRK, GNG12, ZNF695, COQ7, TMEM147-AS1, ARL4A, GS1-600G8.3, PHF14, C1QTNF1, ABCC8, GRIK2, PMCH, TBCCD1, SPTLC3
